Organism: Homo sapiens
Source: Harmonizome dataset CM4AI KOLF21J CRISPRi Gene Perturbation Atlas
Set type: gene perturbation
Association: gene-gene perturbation associations by differential expression of gene A following perturbation of gene B
Measurement: gene expression by RNA-seq

Increased expression (319):
BLNK, PNLDC1, SLC10A6, STAP1, IL16, SMCP, DDX53, SGCG, PRSS22, PRSS21, CHTF8, NWD2, CHRNB2, NPIPA3, NPIPA8, GNRHR, ARMC12, TRPC5OS, AVP, GPR85, MYO1A, TMC2, CRYAA, CD22, GATA3,
TMEM86A, APOL5, COL22A1, VTCN1, FITM1, LST1, SP100, C5AR2, LPAR5, ACSM5, SLC51B, PAPOLB, ABCA8, SPATC1, IL17B, IMPG1, GGN, OR52E4, CDCP2, GPRC5A, WNT16, TREX2, DMBT1, SASH3, PCDHA8,
SLC26A9, OR5B12, TMEM176B, TXNDC8, TRIM10, CELA3B, SLC35G5, BTLA, HES3, MEOX1, PTGDR2, MAGEB1, IZUMO1, CYP26C1, TAS2R3, PLVAP, CFHR1, PRB4, SOX1, SELPLG, ASB15, SLC5A9, C8orf48, PERM1, OAF,
ITK, SFTPB, TNFRSF9, ZNF556, PRLH, MROH2B, C1QTNF9, RASAL3, TTLL2, UNC45B, GZMM, OR2AG1, OR2J2, PAX5, TBR1, OLIG3, SIGLEC9, ASB12, FABP4, GYPB, HCRTR2, TACR2, BPIFB1, C20orf144, VXN,
MESP1, ITGB7, AMN, TERB2, SCNN1D, FCRL4, CCDC197, PLPP4, DEPP1, ZCCHC12, INHA, WFDC6, NPFFR1, PKDREJ, CDH10, NIBAN3, VWA3A, KCNN4, TMEM271, SEPTIN12, NTN5, ACP7, MDFIC2, LAMB3, PLA2G5,
SLC17A1, DUSP13B, LRRC8C-DT, WASL-DT, ZC3H11C, LOXHD1, TRIM7, FLRT3, OTOP2, OR4D2, OR5B2, NCR3, ARMH2, SLC38A3, AKR1C8, LHX4, MOS, HMGCS2, QNG1, EDN3, OR1B1, CTAGE1, GPR50, GPX5, SMLR1,
ALAS2, LRTM2, RGSL1, RESP18, BEND2, GPR12, HS3ST6, DUOX2, RORC, CYP21A2, LVRN, ODAD1, ALX1, TLE7, AKR1B10, KLF2, CXCR6, MR1, TCEA3, RSPH4A, CD300LF, EGFL6, PMP22, GMNC, CNPY3,
DUSP4, TP53INP2, SYT1, POU5F1B, NLGN1, DNMT3B, ZBTB20, LRRC4C, PDE7A, CDK14, LEF1, PRRG2, HMGN2, SIX6, PRDX6, GMEB1, RUNX1T1, GRM7, DACT1, PYCARD, TRHDE, PTPRO, MED26, RIPOR2, SNRNP200,
DRC4, ITGA1, TM6SF1, NPPC, PCDHA1, STOML1, ARHGAP30, NFIX, ANKRD61, DCDC2B, LSM3, SEPTIN1, SLC9C1, WIF1, BRINP3, CLTA, NEBL, UBE2H, FGF8, TLL2, TMSB4X, MTA3, RPS23, BTBD8, UBE2L5,
SIX1, SEMA3A, MUC1, THOC7, TGIF2, WIZ, RPS4X, JSRP1, MLLT1, HS6ST3, ZNF611, IL21R, PROC, AP3S1, C6orf141, OR56A1, RMDN1, PIP4K2A, RARA, DDX25, SCN3B, CAD, IDO1, POLD4, RPS11,
BEX2, PRDM15, PLPP1, PLAAT3, SUSD3, CHST9, SPATS2L, AP5S1, PPP1R14A, CFAP300, PRKAR2B, ACP3, SYNPO2, KCNQ1, TMEM80, RPS28, NPFFR2, C1orf21, ZDHHC1, ASPHD1, CFAP47, VSNL1, PPIL6, HMGN5, FIGNL2,
CRELD1, NKAP, C5orf15, RPS19BP1, SYCE2, PWP1, SPP1, CDK10, GRSF1, SATB1, CBX7, LHX8, POLE4, PDGFA, LCMT1, ZNF770, DCPS, ZNF318, CDC42BPG, ERI3, RPS15, LEMD2, MINAR1, NEK1, CAMKMT,
FILIP1, NELFB, CHRNA5, SOX5, SERHL2, ENTREP1, ACP6, GGH, FLOT1, ADCY2, CCDC159, NEK7, RASA2, ATP6V1F, IL17RB, RALYL, RBFOX1, MACROD2, RAB3A

Decreased expression (170):
TFF3, SYCE3, CDNF, TAC1, CD36, SEZ6, SLC31A2, DUSP26, GBA3, TBPL2, TFAP2A, PRB3, ARHGAP20, HCRT, DPRX, GJA4, MC1R, PTGER4, SPDYE6, SLC23A1, PODNL1, GABRA1, GHRH, ICAM1, WNT5B,
PGM5, LRRC55, TMEM45B, AZIN2, FPR1, SEMA3G, MGAM, NPM2, EIF4E1B, SLC25A34, ABCA9, TENT5D, TMPPE, SUSD2, IGIP, KCNA7, MSMP, RAG2, DDTL, PCDHGA1, MTMR11, GDF9, SLC24A4, THY1, MYCBP2,
VSTM5, SERF1B, RFTN2, EHBP1L1, UFD1, CHST7, KCNAB3, TRIP13, PSD3, HEATR5B, RNF128, CHMP4B, KREMEN1, SMOC2, RAP2A, PSMA5, STAMBPL1, INTS11, ATP2C1, SLC20A1, FADS3, PKD1L1, LCORL, MRPL47, KIZ,
FAR2, HLA-DOA, TMEM276, SGK1, CRIP2, DNAI1, MADCAM1, RIBC1, PYGM, TMEM41A, CDYL2, MAX, ZSWIM7, FBLN7, FLNC, TRPA1, GOLGA6L7, RAD51, TERF1, PPM1M, PAICS, TOX, ZNF385D, CRY2, EVA1A,
PPFIBP1, RPS6KB2, TYRO3, BCL9L, ANKFN1, KCNJ11, CPE, YBX2, VIM, ZNF844, GPC6, DIAPH2, TAGLN2, COQ10B, RPIA, WRNIP1, NDEL1, CALM2, CCDC112, PHLDA1, SUMO2, CCT7, SLC25A18, HMGB2, CLIC4,
LRRTM4, CMTM8, PRUNE2, ATG4C, CDK8, XPNPEP1, ADAM23, FAM50A, C13orf42, LINC02610, ENTREP2, CAPN5, SLX4IP, ACOX3, SAMSN1, CACNA1D, PSEN1, C3orf62, DACT2, C1QTNF6, TBC1D20, PCDHB3, HNRNPU, AGTPBP1, TACR3,
CBX2, SAP18, SELENOT, PHF5A, COL18A1, FAXC, CCDC160, MARCHF6, TCF7, RNF149, AKR7A2, TAF8, ELAPOR1, ACOT6, KRT18, NUDT5, NEO1, GABBR1, CD24, PLXDC2

Set: SMARCB1
SWI/SNF related, matrix associated, actin dependent regulator of chromatin, subfamily b, member 1. The protein encoded by this gene is part of a complex that relieves repressive chromatin structures, allowing the transcriptional machinery to access its targets more effectively. The encoded nuclear protein may also bind to and enhance the DNA joining activity of HIV-1 integrase. This gene has been found to be a tumor suppressor, and mutations in it have been associated with malignant rhabdoid tumors. Two transcript variants encoding different isoforms have been found for this gene. [provided by RefSeq, Jul 2008] (NCBI Entrez Gene Database, 6598)
